ANLN
Homo sapiens, CM4AI KOLF21J CRISPRi Gene Perturbation Atlas, Harmonizome

Up-regulated genes (480):
ABCA2, ABCB5, ABCC8, ABHD11, ABHD13, ACKR5, ACMSD, ACP4, ACTA2, ACTRT3, ADGRD2, ADGRG3, ADRA2B, AGBL4, AHCYL2, AIFM3, AK3, AK9, AKR1E2, ALKAL1, AMH, AMT, ANAPC1, ANKRD37, ANKRD42,
ANKRD44, AOX1, AP4B1, APOL3, APOLD1, AQP5, ARHGEF16, ARL11, ARMC5, ARRDC4, ART4, ASPM, ATP2B2, ATP6V1G2, BAX, BBS9, BCAN, BEST4, BLTP3B, BOC, BST1, BTNL9, C4orf33, C6orf52, C7orf78,
CA2, CADM3, CARMIL1, CASKIN2, CASS4, CATSPERQ, CCDC200, CCDC88B, CCDC90B, CCL27, CCND1, CDC42EP1, CDCA2, CDCP1, CEBPZ, CELA2A, CELA2B, CEP15, CEP19, CFAP126, CFAP144, CFAP161, CFAP210, CFAP74, CIAO2A,
CKS2, CLC, CLDN15, CLK1, CMYA5, CNIH2, CNKSR1, CNOT10, CNTNAP3C, COG7, COL28A1, COL4A4, COLEC10, CORO2A, CORT, CRIP2, CSDC2, CSTF1, CTSK, CTTN, CXorf38, CYB5R5, CYP11A1, CYP2C8, CYP3A7,
CYP4Z1, DAGLA, DCDC2B, DCTN3, DDIT4L, DENND1C, DGKK, DHFR2, DNAH17, DNAJA2, DOC2B, DPY19L3, DTX3L, DYDC1, DYRK1B, EBF1, ECD, EDN1, EFR3A, EHBP1, EIF3E, ELF3, ELF4, ELOB, EMX1,
ENGASE, ENO4, ENPP3, EOLA2, EPAS1, ERICH5, ESF1, EVA1A, EVA1B, EVC2, EVI5L, EXOC3L4, FAM163B, FAM167B, FAM177B, FAM229B, FAM53A, FAM53B, FASTKD3, FAT2, FBLN7, FBXO15, FGFR2, FH, FLRT3,
FOXE1, FOXI3, FOXL2NB, FOXO4, FOXRED1, FOXRED2, FPR3, FRAT1, FRRS1L, FTL, FZD8, GABRG1, GAL, GALC, GARIN2, GDF7, GDPD5, GFAP, GFRA1, GGACT, GJB4, GLIS3, GNB3, GOLM1, GPNMB,
GPR107, GPR146, GPR153, GPR173, GPR183, GPR82, GRB7, GUCY1B1, GUCY2C, H1-8, H2AC13, H2BC26, HACD4, HAP1, HEXIM1, HEY1, HFE, HINT3, HJURP, HLA-DPB1, HPCAL1, HRH4, HS3ST6, HSD11B1L, HSD3B7,
HTR1A, IBA57, ICMT, IGFBP7, IKZF1, IKZF5, INMT, INPP1, INPP5J, INPP5K, IP6K3, IRX3, ITIH2, ITPKA, ITPRIPL2, IZUMO1, KANK3, KCNE3, KCNH5, KCNIP2, KCNN4, KCNRG, KCTD12, KLHDC8A, KLHDC8B,
KLHL10, KLHL32, KLHL35, KMT5A, LAIR1, LCA5L, LDHC, LETM2, LHFPL6, LINGO3, LMNA, LMO2, LRFN1, LRFN3, LRMDA, LRRC51, LRRC66, LSMEM1, LY96, LYPD1, MANSC4, MATCAP2, MBLAC1, MCF2, MCL1,
MCOLN3, MEGF9, MEI4, MERTK, METTL14, METTL21A, MMD2, MMP12, MORF4L2, MPPED1, MRFAP1L1, MROH6, MS4A6E, MSH2, MSL2, MTERF2, MTG2, MVP, MYB, MYO9B, N4BP2L1, NACA2, NAP1L5, NAPB, NAV3,
NBPF1, NCR1, NDST2, NELL2, NEMP1, NEURL2, NFIB, NHLH1, NID2, NKX3-1, NLRC4, NOA1, NPAS1, NPAS2, NTNG2, NUDCD3, NUDT4B, OBSL1, OCIAD1, OGFOD2, OLFM3, OOSP1, OR10A2, OR6A2, PABPC4L,
PAPLN, PARS2, PCDH17, PCDH19, PCDHA3, PCDHA5, PDGFRA, PDXK, PDZK1, PIGH, PKD1, PKHD1L1, PLA2G15, PLAU, PLCD4, PLCE1, PLEKHA3, PLGLB1, PLLP, PNLDC1, POTEJ, PP2D1, PPP1R13L, PPP1R3E, PRB3,
PRODH, PROKR1, PROKR2, PRR14, PRR18, PRRT1B, PRSS35, PTGFRN, PTPRJ, PTPRT, PVALEF, PXDC1, RAB32, RAB3D, RABEP2, RAMP3, RAP1GAP, RASSF1, RCHY1, RFX4, RGPD3, RGS14, RNF6, RRH, RTBDN,
SATL1, SCN11A, SCN1B, SCN4B, SEC13, SERPIND1, SETX, SGIP1, SH2D6, SIKE1, SLC12A5, SLC13A5, SLC23A1, SLC24A5, SLC26A7, SLC2A8, SLC35D1, SLC35D3, SLC36A4, SLC45A1, SLC52A3, SLC7A10, SLCO1A2, SLITRK4, SMIM1,
SMIM24, SMS, SMURF2, SNAP91, SNX22, SOX18, SOX21, SPARCL1, SPATA20, SPDYE10, SPINK1, SPMIP6, SPTY2D1, SRC, SRGAP2, ST6GALNAC6, STAR, STARD6, STARD8, STC2, STK32A, STYXL2, SUGP2, SULF2, SULT2B1,
SUPT4H1, SYK, SYNDIG1L, SYNJ1, SYT15B, TAL2, TAPBPL, TBC1D10A, TBC1D9, TDRD7, TEAD4, TENT5C, TERB1, TFCP2L1, TGFB2, THAP2, TIFA, TIMM44, TIPARP, TMC1, TMEM213, TMEM233, TMEM253, TMPRSS11D, TNFSF4,
TP53INP1, TPRG1L, TRIQK, TRNT1, TSLIG3C, TSPAN5, TTC29, TUBB4A, TUBB8, TUSC1, UAP1L1, UCK1, UGGT2, USH2A, USP26, VASH2, VASN, VPS4A, VSTM5, WDR31, WIF1, XIRP2, XKR7, XPNPEP2, YPEL2,
YY2, ZBBX, ZBED3, ZFAT, ZFP41, ZFP69B, ZIC1, ZMAT1, ZNF184, ZNF185, ZNF222, ZNF250, ZNF264, ZNF383, ZNF492, ZNF524, ZNF563, ZNF582, ZNF668, ZNF7, ZNF723, ZNF747, ZNF800, ZNF816, ZNF841,
ZNF879, ZNG1F, ZNHIT2, ZPBP, ZSWIM3
